# MAP4K4 knockdown 96h A375

Organism: Homo sapiens
Source: Enrichr library L1000 Kinase and GPCR Perturbations
Set type: genes differentially expressed after knockdown, knockout, mutation or overexpression of the named gene
Resource: https://clue.io/

Up-regulated or higher (300):
A4GNT, ABCG4, ACOX1, ADAMTS6, ADAMTS8, ADGRB1, ADPGK, ADRB3, ALOX12B, AMBRA1, AMN, ANKMY1, ANKRD26, APC2, ARHGDIG, ARR3, ASPHD1, ATN1, ATP2B3, B3GNT4, B9D2, BICDL1, BRSK2, C6orf47, CA5B,
CABP1, CACNG2, CADPS, CAMK1G, CARD14, CCDC134, CCDC177, CCT8L2, CDADC1, CDH7, CDKL1, CDKL5, CDX4, CEND1, CEP164, CFAP410, CHAT, CHRNA10, CHRNA4, CHRNA6, CHRNE, CLBA1, CLDN17, CNKSR2, CPLANE2,
CPNE6, CRACDL, CRHR1, CRHR2, CRYBB2, CRYGA, DCC, DCHS2, DDR1-DT, DGCR5, DLGAP2, DMWD, DNAJA4, DRC4, DRD2, EFR3B, EMX1, EPHA3, EPHA5, ERC1, EXTL1, FAM215A, FAM90A1, FARP2, FBXL15,
FETUB, FGF16, FGF17, FGF23, FGF8, FLJ20712, FN3K, FOXL1, FOXP3, FRMD4A, FRMPD4, GADD45GIP1, GALK2, GARNL3, GAS8-AS1, GBX1, GFOD2, GFRA2, GLP1R, GON4L, GPLD1, GPR173, GRIA4, GRIK1, GRIN1,
GRIN2C, GRIP1, GRK1, GUCA1A, H3-4, HAND2, HCN4, HCRT, HESX1, HSF4, HTR1E, IDUA, IGSF9B, IHH, IKZF4, IL1B, INE1, IQSEC3, IRGC, JPH2, KCNA1, KCNA2, KCNC1, KCNH1, KCNH4,
KCNK15, KCTD17, KIAA1549L, KIF25, KIF25-AS1, KLHL36, KRT38, KRT84, LCOR, LDHB, LIM2, LINC01565, LINC01711, LINC02249, LOC100131510, LOC145678, LOC284244, LOC400084, LOC79999, LPAL2, LPAR2, LZTS1, MAGEL2, MAMLD1, MC3R,
MEGF8, MGAT3, MGC2889, MLLT10, MOGAT2, MPIG6B, MRPS31, MTNR1A, MUC13, MYCNOS, MYH14, MYO7B, NCOR2, NCR1, NCR2, NEU2, NEURL1, NEUROD4, NHERF4, NKX2-5, NPAS1, NPC1, NPEPL1, NPFF, NPFFR1,
NPHS1, NPY4R, NR2E3, NTN1, NTN3, OMP, ONECUT1, OPN1SW, OR11A1, OR7A17, OR7E19P, P2RX2, P3H3, PAK1, PAX3, PAX4, PDCD6, PDE7B, PDX1, PEX16, PFKFB4, PGLYRP4, PHLDB1, PHLPP2, PI4KB,
PIGQ, PIWIL2, PKNOX2, PODXL2, PPIP5K1, PRAMEF10, PRDM11, PRDM9, PRPH2, PRR34, PRY, PSG11, PSMD5, PSPN, PTPRR, RBMY2FP, RECQL5, REM1, RFPL1S, RGS11, RGS6, RHO, RHPN1-AS1, RNF185, RPA4,
RPL37, RPL7, RUNDC3A, RXFP3, RYR2, S100A5, SAMD14, SCN10A, SCN8A, SCNN1D, SEMA4F, SGCD, SIRT3, SIX5, SLC12A3, SLC18A3, SLC1A7, SLC22A14, SLC22A17, SLC25A12, SLC25A30, SLC5A4, SLC9A1, SLC9A5, SOCS1,
SPAG11A, SPEF1, SPN, SRD5A3, SRGAP3, SRPK2, STMN3, SUV39H1, SYDE1, SYT12, SYT5, TACR3, TAF1C, TBX2, TCL6, TEX13A, THAP3, TMEM143, TMEM151B, TNFSF14, TNK2, TNR, TREH, TRHR, TRIM10,
TRIM15, TRIM3, TRIP11, TTC38, TTPAL, TUB, TXNRD2, TYRO3, UBQLN2, VSX1, WRNIP1, XYLB, ZFP64, ZFR2, ZNF174, ZNF205-AS1, ZNF236, ZNF358, ZNF446, ZNF576, ZNF771, ZNF783, ZNF821, ZNHIT2, ZPR1P1

Down-regulated or lower (300):
ACADSB, ACSBG2, ACTL7B, ACTMAP, ADAM2, ADCY10, AFF4, AGBL5, AHCTF1, AMELY, ANGEL2, ANKRD40, ANKRD7, APAF1, ARK2N, ARMC8, ARPP19, BBIP1, BCL2L11, BLTP1, BRD7P3, BRS3, BTBD7, C19orf73, C2orf68,
C2orf72, CCDC15, CCDC186, CCDC82, CCHCR1, CCNT2, CD207, CD6, CDC14A, CDK13, CEBPA, CENPC, CEP290, CEP97, CFL1, CGGBP1, CHD4, CLEC4M, CLSPN, COL4A4, COPE, CPT1A, CREBZF, CRKL, CYLC1,
CYLC2, CYP2U1, DCAF1, DCLK2, DDX18, DFFB, DGCR11, DHFR, DHX9, DIAPH1, DLX4, DNM2, DOCK9, DPY19L1P1, EDRF1, EEF1A1, EEF1G, ERCC8, EYA3, FAM149B1, FANCA, FOXN1, FOXN2, FRS2, FUBP1,
GAPDH, GFOD3P, GGA2, GLI2, GLRA1, GLUD2, GPR135, GPR75, GRM1, GTF2A2, GTF3C4, H4C2, HAUS5, HBS1L, HDAC6, HEXA-AS1, HIPK3, HNRNPA3P1, HNRNPU, HOXA2, HOXA7, HOXC13, HS3ST3B1, IARS2, IFNA6,
IKBKB, IL17A, IL36A, ILF3, ILRUN, IMMT, INVS, IPO4, KAT6A, KDM3A, KDM4D, KIF24, KIT, KLHDC2, KMT2A, KNTC1, KTN1, LAMA1, LATS1, LDHAL6B, LOC100272228, LOC282997, LOC51145, LOC729799, LOC79015,
LOC81691, LOXL1, LPAR4, LPGAT1, LRRC14, LRRN2, LTK, MAP3K1, MAP4K4, MAPK8, MBL1P, MCM4, MED14, METAP2, MGC12488, MINDY2, MKRN3, MPHOSPH10, MSI1, MSTN, MTERF4, MTMR12, MTNR1B, MYH15, NAA80,
NACA, NASP, NDUFAF5, NFYA, NIN, NKX2-8, NKX3-1, NOL12, NPHP1, NR2C1, NRAS, NSL1, NUP54, NUP88, OPRM1, OR2H2, OR3A2, PACC1, PARD6B, PARP1, PCIF1, PDE4D, PDPR, PEX1, PHF3,
PHF7, PHLPP1, PIDD1, PIK3C3, PIK3R4, PIWIL1, PLD1, POLDIP3, POU2F1, PPIA, PPM1G, PPP4R2, PREX2, PRKAA2, PRKN, PRPS1L1, PTBP3, PTCD3, PTPN1, PTPN11, PTPN6, PTPRJ, QPCTL, RAB11FIP2, RAB31,
RABL3, RAD17, RASSF8, RBM48, RBMXL2, REPS1, RMND5A, RNF31, RNH1, RPE65, RPL24, RPL36A, RPL5, RPLP0, RPLP1, RPLP2, RPS12, RPS13, RPS24, RPS27, RPS4X, RPS6, RPSA, RREB1, SBF1,
SBNO1, SCAND2P, SENP6, SERPINF2, SHCBP1L, SLC14A2, SLC18A1, SLC25A31, SLC35F5, SLC6A12, SLC6A16, SLC7A2, SLCO1A2, SMG7, SMURF1, SNRNP200, SNRNP27, SNRPE, SOCS7, SOS2, SOX2, SOX30, SPRED2, SPTBN5, SPTLC2,
SRRM1, SRRT, SSTR1, STAMBP, STAT2, STK4, SZRD1, TAF5, TARBP2, TAS2R7, TBX6, TCF7, TEF, TFIP11, THOC5, TIAL1, TIMELESS, TIMM50, TIMM9, TMC7, TMEM209, TNP1, TOP3A, TSBP1, TSC22D2,
TTLL5, TUBA1C, TYMS, UBE2L3, UNC93A, URB2, USP14, VENTXP1, WDR33, WDR59, XRCC6, YES1, ZBTB39, ZC3H11A, ZFAND3, ZFX, ZIC4, ZKSCAN8, ZNF276, ZNF286A, ZNF385D, ZNF493, ZNF710, ZPBP, ZSCAN12
